CPC012 NPC 24H-k784-3187-10.0
Homo sapiens, Enrichr library LINCS L1000 Chem Pert

Set type: genes differentially expressed after treatment with a drug or compound
Resource: https://clue.io/

Up-regulated or higher (85):
ACAD8, ADD3, AHCYL2, AKAP9, ALDH3A1, ANK2, ANKRD12, AOX1, ATG3, BACE1, BAZ2A, BCAN, BMP3, BTN3A3, CASKIN2, CCR3, CD81, CDH10, CDHR1, CEP97, CGGBP1, CLN3, CRTC3, CTF1, CTRB2,
CTSL, DICER1, DTL, EIF6, EP300, ERAP1, ERLIN1, FOXO3, GFAP, GNL3L, H2BC8, HSP90B1, HSPH1, HTT, IGHM, IL6ST, ITGA2B, ITGBL1, KBTBD11, KCNJ12, KIF22, LDB3, LDHA, LEPR, MBNL2,
MELK, MPZL1, MTMR1, NFIB, NHLRC2, NPR1, NPRL3, NR0B1, NR0B2, NR4A2, NRF1, NSUN6, PDE4DIP, PHGDH, POU4F3, PPP1R7, PPP2R3B, PRDM2, PRKCH, PTK2B, PTMA, RASA1, RASGRF1, RPAP1, SEC63,
SH3BP5, SLC27A3, SMC1A, TCP10L, TM4SF1, TMPRSS3, TNPO2, ZNF10, ZNF492, ZNF586

Down-regulated or lower (113):
PYY, GFRA2, CCDC81, ECE2, ITGB3, CD7, CPSF7, DNAJC9, COCH, CALM3, ZWILCH, ZSCAN2, CPNE1, PPIG, PMP22, PNLIPRP2, KCNH6, PIK3R3, CPA2, MTFR1, CEP85, NPBWR2, PMPCA, AJAP1, GNB5,
AICDA, ETAA1, MAPKAPK5, PIGB, FOXD2, PPID, CASP2, PTGDR, ECPAS, DNAJC6, FAM120C, CALM1, LSR, ARTN, ATP6V1D, BAD, CDK2, AKT1, DTNB, KCNA2, IER3IP1, CACNA1C, CENPN, FH, DOP1A,
CYP1A1, PRKAR1A, CAPRIN1, LINC00574, CDC14A, ADAM28, DEPDC5, KAT6A, PLEKHH3, STAT5B, PPP4C, CAPNS1, POU3F2, CSE1L, ZNF821, DYNLL1, CNPY2, HMGN2, ARHGAP35, CD27, NR3C2, APLNR, DPT, EIF1AX, CALB2,
CADM4, CASP7, CDKN2D, ESRRA, RUVBL1, CDV3, BTBD3, HNRNPL, NR3C1, EFCAB11, ZNF862, ASIC1, ASPH, KHDC4, ANK2, NR2F6, DHRS2, NGRN, GRB14, EPX, CSTF1, IGF1R, APRT, EPAS1, TGFBR2,
IKBKE, ELAC2, PIK3R4, EEA1, SLC25A16, EXOC3, EPS8, RARB, ST3GAL6, EID1, PRKAR1B, ZNF83, ACAP1
